# iproniazid-2288

Organism: Homo sapiens
Source: Harmonizome dataset CMAP Signatures of Differentially Expressed Genes for Small Molecules
Set type: small molecule perturbation
Association: gene-small molecule associations by differential expression of gene following small molecule perturbation
Measurement: gene expression by microarray

Increased expression (100):
A4GNT ABCB9 ACP3 ADAM29 ADCK2 ADGRA2 AIM2 APOE ATP10B ATP1A2 ATP2B2 BAAT BAZ2B BCL2 BICDL1 BIRC7 CA3 CAMK2B CD36 CD53 CDC42EP1 CFLAR CLIC5 COL2A1 COPG2IT1
CPQ CREBBP CRISP2 CROCCP3 CRTC1 CSF1R CUL7 CYP4F12 DNAJC4 ELL EXOC7 FGF17 FPR1 GPT GRM1 GUCA1B H2AX HCFC1 HCN2 HFE HR IFI27 IFNA14 IL2 IL36G
IVL KCNH6 KLF13 KLHL18 KLHL25 MAP3K1 MAS1 MEF2C MEGF6 MLANA MMP25 MNMIP1 MOBP MOGAT2 NBL1 NDRG2 NPHP1 NRL PACS1 PALM PCDH12 PCSK6 PDE4B PER2 PFKFB2
PIP PPFIBP2 PRX RCN1 RHEB RNF122 RNF17 SAYSD1 SCARA3 SLC7A7 SNX13 SRF SSX3 SYCE1L TBXA2R TIMP3 TLL1 TNFRSF25 TRMO TRPM2 USP2 VPS53 WDR55 ZNF528 ZNF646

Decreased expression (99):
INHA, ZNF428, CWF19L1, ERN2, HIVEP3, S100A9, KIAA0319L, PLEKHS1, ZNF747, ELP6, AMT, A1CF, SIX1, CUZD1, BAHD1, APOLD1, TBL1XR1, CNN2, CD82, SLC30A3, ALPK1, RAB3IL1, GFI1, BHLHE41, DRC9,
LINC01587, LIN7A, CNTN1, RCOR3, ZNF652, OAS3, ZNF778, GINS4, SLC16A6, ZIM2, TBC1D2, H4C6, MAGEH1, CUL9, DGCR11, ERMAP, TLN1, KMT5A, ZCWPW1, RCBTB2, GUSBP3, ASIC1, CD34, B3GALT4, CLDND1,
BAG4, ADTRP, LYL1, YY2, FKBP10, SERPINA5, TCHH, SLC34A2, OR2F1, SLC29A3, ZBTB33, GRB7, ZDHHC18, VPS50, GATA4, PLEKHO2, PPP2R3B, GPR27, HTR1E, ZNF76, BRAF, PIM2, GPR176, FAM131A, GALNT12,
CLBA1, TARP, SUZ12P1, PCDHA6, SERPINF1, DAPP1, UBQLN4, KLRG1, CFAP44, XRCC2, ABL2, VEZT, ZNF37BP, ERCC4, EPHX2, MED31, ZNF136, MICAL1, HOXC4, FAM120C, CBL, CACNA1H, CFAP45, MMP3
